Organism: Homo sapiens
Source: Enrichr library LINCS L1000 Chem Pert
Set type: genes differentially expressed after treatment with a drug or compound
Resource: https://clue.io/

Up-regulated or higher (107):
A4GALT, ACAA2, ADAM17, ADRA1A, AHCYL2, ALDH7A1, ALDOB, ANKRD12, APIP, ARID1A, ATP6V0E1, ATRX, AURKA, C11orf71, C1QA, C2CD2L, C6orf120, CA4, CALCRL, CAPN3, CCDC144A, CCKBR, CCNA1, CCND2, CHRDL1,
CLASP2, CLCN4, CMPK1, COCH, COPZ2, CPNE6, CPOX, CSF2RA, CTSS, CYP1A2, CYP2R1, DIMT1, DPF2, DSG2, DST, DUSP1, EIF3A, ELAC2, ELP4, EPS8L1, ETF1, FERMT2, FKBP3, FOXN3, FRS2,
FZD9, GADD45A, GALNT3, GBE1, GOLGA1, HIGD1B, HSPH1, IL16, IL6ST, INE1, ITPK1, KAZN, KCNS3, KLHL26, KRT5, LINC00115, LTBP4, MACF1, MAP2K2, MEIS3P1, MLLT11, MTERF3, MTMR7, NAXD, NBR1,
NCR3, NOLC1, NPHP4, NPY, NR0B1, NR0B2, NRSN2, NUDT7, OAT, PAGR1, PGM1, PLPBP, PLS1, PMVK, PPFIBP1, PPIL2, PRAMEF11, PRCP, PRKCQ, PROS1, PSMA7, PTPN21, PTPRC, RAB3GAP2, RAP2A,
RETREG2, STUM, SYNRG, VCAM1, WASHC3, XK, ZNF586

Down-regulated or lower (93):
- NUS1P3 (NUS1 pseudogene 3)
- FAM149B1 (family with sequence similarity 149 member B1)
- NPR2 (natriuretic peptide receptor 2)
- GABRR2 (gamma-aminobutyric acid type A receptor subunit rho2)
- MYO1F (myosin IF)
- CALB2 (calbindin 2)
- JMJD6 (jumonji domain containing 6, arginine demethylase and lysine hydroxylase)
- BGN (biglycan)
- CASP3 (caspase 3)
- GAS2 (growth arrest specific 2)
- IL4R (interleukin 4 receptor)
- ARIH2 (ariadne RBR E3 ubiquitin protein ligase 2)
- UBE3C (ubiquitin protein ligase E3C)
- PCM1 (pericentriolar material 1)
- RFX5 (regulatory factor X5)
- CSPG5 (chondroitin sulfate proteoglycan 5)
- APOBEC3G (apolipoprotein B mRNA editing enzyme catalytic subunit 3G)
- MNAT1 (MNAT1 component of CDK activating kinase)
- EIF3M (eukaryotic translation initiation factor 3 subunit M)
- HLA-DMA (major histocompatibility complex, class II, DM alpha)
- CD7 (CD7 molecule)
- TIPARP (TCDD inducible poly(ADP-ribose) polymerase)
- ATP2A3 (ATPase sarcoplasmic/endoplasmic reticulum Ca2+ transporting 3)
- ACTR2 (actin related protein 2)
- CALML5 (calmodulin like 5)
- JPT2 (Jupiter microtubule associated homolog 2)
- CCHCR1 (coiled-coil alpha-helical rod protein 1)
- BLZF1 (basic leucine zipper nuclear factor 1)
- CAPZA2 (capping actin protein of muscle Z-line subunit alpha 2)
- ITGB5 (integrin subunit beta 5)
- CREBBP (CREB binding lysine acetyltransferase)
- BLK (BLK proto-oncogene, Src family tyrosine kinase)
- CISD1 (CDGSH iron sulfur domain 1)
- RAD9A (RAD9 checkpoint clamp component A)
- ATP8B2 (ATPase phospholipid transporting 8B2)
- CAPZB (capping actin protein of muscle Z-line subunit beta)
- GAPDH (glyceraldehyde-3-phosphate dehydrogenase)
- CYP1A1 (cytochrome P450 family 1 subfamily A member 1)
- FAIM (Fas apoptotic inhibitory molecule)
- ABHD2 (abhydrolase domain containing 2, acylglycerol lipase)
- DNAI2 (dynein axonemal intermediate chain 2)
- LYRM1 (LYR motif containing 1)
- BCR (BCR activator of RhoGEF and GTPase)
- EBAG9 (estrogen receptor binding site associated antigen 9)
- L1TD1 (LINE1 type transposase domain containing 1)
- EMC7 (ER membrane protein complex subunit 7)
- LINC01565 (long independently transcribed non-coding RNA 1565)
- PRKAR1B (protein kinase cAMP-dependent type I regulatory subunit beta)
- OXA1L (OXA1L mitochondrial inner membrane insertase)
- DMAC2L (distal membrane arm assembly component 2 like)
- FGA (fibrinogen alpha chain)
- MAPKAPK2 (MAPK activated protein kinase 2)
- DNASE1L1 (deoxyribonuclease 1 like 1)
- AHNAK (AHNAK nucleoprotein)
- ATP6V0E2 (ATPase H+ transporting V0 subunit e2)
- SMYD3 (SET and MYND domain containing 3)
- OGT (O-linked N-acetylglucosamine (GlcNAc) transferase)
- ATXN1 (ataxin 1)
- AIMP2 (aminoacyl tRNA synthetase complex interacting multifunctional protein 2)
- GAA (alpha glucosidase)
- MYL9 (myosin light chain 9)
- TOP2A (DNA topoisomerase II alpha)
- VPS72 (vacuolar protein sorting 72 homolog)
- CLDN7 (claudin 7)
- ELF5 (E74 like ETS transcription factor 5)
- CACNA1I (calcium voltage-gated channel subunit alpha1 I)
- GNPDA1 (glucosamine-6-phosphate deaminase 1)
- ARID5B (AT-rich interaction domain 5B)
- TMCO1 (transmembrane and coiled-coil domains 1)
- ATP6V1D (ATPase H+ transporting V1 subunit D)
- L1CAM (L1 cell adhesion molecule)
- GET1 (guided entry of tail-anchored proteins factor 1)
- AP3D1 (adaptor related protein complex 3 subunit delta 1)
- ASMT (acetylserotonin O-methyltransferase)
- SH3BP5 (SH3 domain binding protein 5)
- CBLB (Cbl proto-oncogene B)
- HTR3A (5-hydroxytryptamine receptor 3A)
- ATP6V0E1 (ATPase H+ transporting V0 subunit e1)
- C2CD2 (C2 calcium dependent domain containing 2)
- CRYZ (crystallin zeta)
- DDX3X (DEAD-box helicase 3 X-linked)
- HRC (histidine rich calcium binding protein)
- ATP6V0C (ATPase H+ transporting V0 subunit c)
- WNT6 (Wnt family member 6)
- CTNND1 (catenin delta 1)
- RECK (reversion inducing cysteine rich protein with kazal motifs)
- ATP6V1C1 (ATPase H+ transporting V1 subunit C1)
- CCDC25 (coiled-coil domain containing 25)
- ATP9A (ATPase phospholipid transporting 9A)
- NUSAP1 (nucleolar and spindle associated protein 1)
- AP1M2 (adaptor related protein complex 1 subunit mu 2)
- ARHGAP28 (Rho GTPase activating protein 28)
- EIF4A1 (eukaryotic translation initiation factor 4A1)

Gene list: CPC013 HA1E 6H-vorinostat-10.0
